Gene set: CPC012 HCC515 6H-BRD-A51777634-10.0
Species: Homo sapiens
Database: Enrichr library LINCS L1000 Chem Pert
Set type: genes differentially expressed after treatment with a drug or compound
Resource: https://clue.io/

Up-regulated or higher (103):
DHRS7, BIRC2, MPC2, ABCF2, GTF2H3, ICA1, FBXL12, CPD, NOSIP, KCNQ2, PSMB8, JPT2, CCDC59, CD300A, GRN, NQO2, ZC3H7B, MAPKBP1, PROM1, EXOSC9, PLS1, HOMER2, EZH2, COCH, WASHC3,
ITGA4, ACVR1, NALF2, ARHGAP22, PRCP, BEX4, DBP, ADH5, DDX4, APEH, FLJ42627, STAMBP, CD80, FOXG1, COLGALT2, CPOX, RBPJ, H2BC8, EFCAB11, NKAPD1, DBI, HNRNPL, GADD45B, NUDT7, C19orf53,
TRIM13, PAX4, UGT8, C11orf71, CYLD, RHOV, TCP11L1, CYP3A43, ANKRD26, EPAS1, CETN1, PWP1, CDH3, CFAP68, HLA-DRA, AKT1, BAG3, G6PC2, RPL28, ITGB3BP, AASS, ATXN10, ZNF148, ASPH, CDKN2D,
TANK, PTPRF, STIMATE, GHR, ERAL1, ID4, ADCY2, USP15, ARHGAP19, KLHL21, CRYGB, BTBD7, PPIL2, DCAF11, KIR2DS5, PSMA7, BRAP, CEP76, CRYGC, CRYGA, PLCE1, RAB11FIP2, HNF4A, RFX5, CCDC144A,
ABCA4, MCM3, PRG4

Down-regulated or lower (40):
- ABCE1 (ATP binding cassette subfamily E member 1)
- ACOT7 (acyl-CoA thioesterase 7)
- AGPAT4 (1-acylglycerol-3-phosphate O-acyltransferase 4)
- C2 (complement C2)
- C6orf62 (chromosome 6 open reading frame 62)
- CALM1 (calmodulin 1)
- CCNH (cyclin H)
- CHIC2 (cysteine rich hydrophobic domain 2)
- CMA1 (chymase 1)
- CMAS (cytidine monophosphate N-acetylneuraminic acid synthetase)
- CORO1A (coronin 1A)
- COX7A2 (cytochrome c oxidase subunit 7A2)
- COX7B (cytochrome c oxidase subunit 7B)
- CPNE6 (copine 6)
- CRB1 (crumbs cell polarity complex component 1)
- FERMT2 (FERM domain containing kindlin 2)
- FXR1 (FMR1 autosomal homolog 1)
- GNA12 (G protein subunit alpha 12)
- GNAS (GNAS complex locus)
- GP9 (glycoprotein IX platelet)
- H2AC11 (H2A clustered histone 11)
- IFNA2 (interferon alpha 2)
- IGHA1 (immunoglobulin heavy constant alpha 1)
- IKBKB (inhibitor of nuclear factor kappa B kinase subunit beta)
- IL16 (interleukin 16)
- LAMB4 (laminin subunit beta 4)
- MELK (maternal embryonic leucine zipper kinase)
- MTMR8 (myotubularin related protein 8)
- NR3C1 (nuclear receptor subfamily 3 group C member 1)
- NUBP2 (NUBP iron-sulfur cluster assembly factor 2, cytosolic)
- ODR4 (odr-4 GPCR localization factor homolog)
- OPRM1 (opioid receptor mu 1)
- P4HA2 (prolyl 4-hydroxylase subunit alpha 2)
- RREB1 (ras responsive element binding protein 1)
- SLITRK2 (SLIT and NTRK like family member 2)
- TM4SF1 (transmembrane 4 L six family member 1)
- TMT1A (thiol methyltransferase 1A)
- TOMM70 (translocase of outer mitochondrial membrane 70)
- ZNF586 (zinc finger protein 586)
- ZSCAN2 (zinc finger and SCAN domain containing 2)
